Organism: Homo sapiens
Source: Harmonizome dataset LINCS L1000 CMAP CRISPR Knockout Consensus Signatures
Set type: gene perturbation
Association: gene-gene associations by differential expression of gene A following perturbation of gene B
Measurement: gene expression by L1000 assay

Increased expression (250):
XIC, HSPB1, ADD3, IFI27, PITX3, FABP5, KLK10, DOK5, RGCC, TUBB2B, BAMBI, ECM1, FCGBP, CLDN10, SCGB2A1, ANXA1, BHLHE41, MT1X, TXLNA, ALCAM, CXCL14, THBS2, AREG, HSPA1A, OXTR,
ETFB, CXCL12, ID3, HSPA2, KLK6, CXCL8, EMX2, CXCL2, PNMA2, TYRP1, EMP1, DEFB1, IFIT1, ACTA2, CEMIP, SEMA5A, TWIST1, KLK5, SERPINB2, GRAMD2B, ATF3, LOXL1, GUSBP3, MT1F, CSRP2,
HSP90AA1, FABP4, TIMM17B, EIF2S3, CLTB, MFAP5, KLK7, IFIT3, CD200, UCHL1, RPS27L, TM4SF1, KLK8, SPINK1, RCAN1, PFKFB3, TUBB2A, TOX, MEN1, PLPPR4, SERPINA5, MARCKS, CLIC5, PMAIP1, ADIRF,
TSPAN3, MX1, CFI, MME, COX7B, RGS4, BTG3, FGB, SST, PCOLCE, MUC16, PELI1, MMD, SCGB2A2, SELENOP, DIPK1A, CRIP1, TCTA, PMP2, SLC2A3, FGF1, ZMAT3, TFPI, CIAO2B, ADAMTS1,
CDH2, ID4, DRC9, SERPINA1, MAL, OLFML3, RBBP4, RELN, BEX3, STAT3, LYPD1, DYNLL1, CP, CRABP2, PPP2R2B, NRN1, CD99, MT1H, CFAP20, CDKN1A, ADH1B, PIGP, TAGLN2, SGCE, MAFB,
BEX4, MAP1LC3B, AQP1, HOMER1, BBOX1, CD248, SPON1, CRABP1, CRK, GOLGA8H, SLIRP, ATP6V1H, PCK1, ANPEP, PCOLCE2, GPR137B, ADRA2A, CLEC11A, KLK11, THBS1, BCL2A1, ATP5PD, PLSCR4, F2RL1, MRPS16,
SCGB1D2, MXRA5, GNAS, AK4, RHOC, H1-2, H2AC6, DDX21, DMTF1, EIF5, MFAP3L, PHLDA1, DKK1, TNFRSF10B, SOX4, ETHE1, FOXG1, MAB21L2, COL3A1, IFI16, BCAT1, MDK, COPZ2, TNFAIP6, MT1G,
IL1R1, TXN, PEG3, MEOX2, CRELD2, DAAM2, ZBTB10, CXADR, BEX1, SSPN, PODXL, PLTP, HSP90B2P, ADGRG2, SPARC, HMOX1, SELE, MMP19, ADAM12, ELOVL2, GSTP1, IGF2BP2, STC2, SAT1, BCL3,
RPP40, ITPKB, FGFR3, CCNG1, LCP1, RBMS1, CPT1A, TAF9B, PON2, IFI44, MX2, COX6B1, SRPX, TCF4, SAMD9, SWAP70, MARCHF2, ALDH5A1, S100A7, MT1E, ZFHX4, IFI44L, COX7A2, CHMP2A, TP53TG1,
XPNPEP1, GMFB, PLGRKT, C5AR1, SLC17A5, SPRR3, EGFL6, DUSP11, KRT14, FMO1, ATP5F1E, EBNA1BP2, GABPB1, PSMA7, IRF7, LGALS4, DDX11, HEY1, SLPI, CD69, PSMD4, IFIH1, TAF1D, FN1, YIPF5

Decreased expression (249):
RPS4Y1, CXCL9, GNA11, PRDX2, TMEM158, DES, KDM5D, TGM2, NUDT9, RXRA, RAD23B, RERE, COL4A5, CCR2, GZMK, MICAL2, GZMA, ERBB2, TACSTD2, SPTSSA, CCL5, SVIL, FGL2, IDO1, P3H2,
NVL, SFRP1, NEFH, CNPY3, CSRP3, EFHD2, DEGS1, ABCB6, NBL1, IL7R, EIF1AY, SFN, USP13, PAN2, SDC1, KCNK3, FHOD3, ACP3, MICU2, MEIS2, KLHDC3, SLC38A1, MYH11, CD2, LMNB2,
PCP4, ADO, NIBAN1, CHST2, KLK2, SLC6A8, DNAJA3, CAMKK2, CLEC10A, PRF1, TLK2, PLK1, CD8A, RTN2, DNMT1, SMTN, KLHDC2, CERK, PLN, PRKCZ, S100A4, NELL2, ELP1, FBLN1, NELFB,
UBP1, ARID1A, ACTC1, S100A2, FOXM1, ALDH2, PDGFC, CDC42EP3, TAF15, CPB1, NACC2, EIF2AK2, PFKM, NPM3, COL4A6, KANK2, FASN, ITPR3, IL2RB, JCHAIN, CKAP2, TPSAB1, SKIC2, SLC7A8, TBL1X,
NADK, CDS1, DVL1, MYBL1, OSBPL10, GRB14, TBC1D9, AKR7A3, CDK8, SH3BGRL, FBP1, SIDT2, SRRM2, STAM, RACGAP1, KLK3, FBXW2, PRPF19, HOMER2, CLSTN1, LRP5, GSTT1, HLA-DQA1, CDC20, NDNF,
AHSP, PAFAH1B1, VLDLR, KLRK1, SFTPD, MEX3D, TGFB1I1, TARDBP, PMM2, PRC1, CTDNEP1, GCLC, INPP5A, LGALS2, EIF4G1, FAM120A, DGKZ, KCNH2, PDLIM3, XCL1, CD55, NKG7, MAP3K5, G6PD, EIF3B,
PLXNA2, EREG, CENPU, FAM13A, NEDD4L, PPP3CB, RDH11, CCDC47, TNFRSF25, MYBPC2, NCAM1, MRPS2, RAD23A, MARS1, INTS15, CCNB2, NUSAP1, PYCARD, MLPH, CWH43, CNN1, MSMB, SLC3A1, PLCL2, REEP1,
SEC16A, CD46, BTBD2, AZGP1, HERPUD1, CLASRP, RAD21, CYP2B6, GSTA1, RNPEP, RPS6KC1, TIMELESS, OLFM4, HNRNPH3, PDPK1, PAGE4, BST2, TGFB1, GNLY, ABHD17A, GANAB, LTBP2, PHACTR2, CRTC3, BCAT2,
ST6GAL1, SHROOM2, EIF2AK3, CDCP1, TOP2A, BIRC5, ACTG2, IL10RA, MB, CACNA2D2, TSPYL5, PRSS8, TST, FOXA1, KAZN, CTSH, PIEZO1, ANAPC2, MS4A6A, LGR4, ILF3, MTCL1, SYPL1, ADCY9, FZD2,
GATA2, RPA1, TNC, DDX3Y, IMPA2, COQ2, CROCCP2, SUN1, GPC1, MIOS, LGALS1, ENO3, SMARCA4, PLAAT4, PARM1, FRY, THUMPD1, CCND1, WWC3, LYZ, AKR1B1, LRRC47, CDK11A, USP48

Gene list: ERBB4
erb-b2 receptor tyrosine kinase 4. This gene is a member of the Tyr protein kinase family and the epidermal growth factor receptor subfamily. It encodes a single-pass type I membrane protein with multiple cysteine rich domains, a transmembrane domain, a tyrosine kinase domain, a phosphotidylinositol-3 kinase binding site and a PDZ domain binding motif. The protein binds to and is activated by neuregulins and other factors and induces a variety of cellular responses including mitogenesis and differentiation. Multiple proteolytic events allow for the release of a cytoplasmic fragment and an extracellular fragment. Mutations in this gene have been associated with cancer. Alternatively spliced variants which encode different protein isoforms have been described; however, not all variants have been fully characterized. [provided by RefSeq, Jul 2008] (NCBI Entrez Gene Database, 2066)
Link: https://ncbi.nlm.nih.gov/gene/2066
